BRD-K42191735_buparlisib_BT20_24_h_1.11_um
Homo sapiens, Harmonizome dataset LINCS L1000 CMAP Signatures of Differentially Expressed Genes for Small Molecules

Set type: small molecule perturbation
Association: gene-small molecule associations by differential expression of gene following small molecule perturbation
Measurement: gene expression by L1000 assay

Increased expression (48):
KLHDC2 DAB2 PDZK1IP1 TNS3 HMOX1 SNCA H2AC6 MAFF CCNG2 RTN2 GABARAPL1 GABARAPL2 CDK19 ABHD4 ANKRD10 CDKN1B LXN IGF2BP3 RFX5 TFPI2 CREBL2 BRD8 NBR1 GRN TXNIP
LAMB1 IRS2 TMT1A GPR137B RAB31 FZD6 H2BC12 PERP ISCU PLEKHA5 ERBB3 VWA5A RGL1 COLEC12 PDGFD TNFSF10 HSD17B11 DST RSRP1 IFITM1 SAT1 1060P11.3 HBP1

Decreased expression (37):
EIF5A, MALL, STIP1, LPL, VCAN, IGKC, YWHAE, HSPD1, FABP4, RPS11, TLCD3A, SNRPE, MICAL2, HK2, PPP1R14B, IGKV1-5, IFRD2, CCT2, ENO1, CDC6, PNP, CDC42, IL13RA2, GPI, IGHM,
RPL27A, MYBL2, SET, SFN, MCM3, AMMECR1, CD36, RPL38, EIF5, AGT, G0S2, MRPS12
